Set: MGS575 Human myocardium dilated cardiomyopathy after Novacor v before GSE21610
Species: Homo sapiens
Database: Enrichr library SysMyo Muscle Gene Sets
Study: GSE21610
Set type: genes differentially expressed in disease samples or models against controls
Resource: http://sys-myo.rhcloud.com/

Up-regulated or higher (100):
- AC092660.1
- AGTR1 (angiotensin II receptor type 1)
- AHCTF1 (AT-hook containing transcription factor 1)
- ARRDC2 (arrestin domain containing 2)
- ATAD2 (ATPase family AAA domain containing 2)
- AXIN2 (axin 2)
- BBS12 (Bardet-Biedl syndrome 12)
- BTG2 (BTG anti-proliferation factor 2)
- CA4 (carbonic anhydrase 4)
- CCN2 (cellular communication network factor 2)
- CDC42EP4 (CDC42 effector protein 4)
- CDH13 (cadherin 13)
- CEBPB (CCAAT enhancer binding protein beta)
- CEP192 (centrosomal protein 192)
- CLMP (CXADR like cell adhesion molecule)
- CPM (carboxypeptidase M)
- CTB-31O20.2
- DDIT4 (DNA damage inducible transcript 4)
- DMRTA1 (DMRT like family A1)
- EMILIN3 (elastin microfibril interfacer 3)
- EPAS1 (endothelial PAS domain protein 1)
- EPB41L2 (erythrocyte membrane protein band 4.1 like 2)
- EPB41L4A-AS1 (EPB41L4A antisense RNA 1)
- ERRFI1 (ERBB receptor feedback inhibitor 1)
- ETAA1 (ETAA1 activator of ATR kinase)
- FKBP5 (FKBP prolyl isomerase 5)
- FNDC1 (fibronectin type III domain containing 1)
- FOXO1 (forkhead box O1)
- FOXO3 (forkhead box O3)
- FRAT1 (FRAT regulator of Wnt signaling pathway 1)
- FYB2 (FYN binding protein 2)
- GADD45B (growth arrest and DNA damage inducible beta)
- GADD45G (growth arrest and DNA damage inducible gamma)
- GPM6B (glycoprotein M6B)
- HNRNPDL (heterogeneous nuclear ribonucleoprotein D like)
- HPF1 (histone PARylation factor 1)
- IP6K2 (inositol hexakisphosphate kinase 2)
- IP6K3 (inositol hexakisphosphate kinase 3)
- JADE1 (jade family PHD finger 1)
- KCNB1 (potassium voltage-gated channel subfamily B member 1)
- KCNK1 (potassium two pore domain channel subfamily K member 1)
- KCTD3 (potassium channel tetramerization domain containing 3)
- KIF13B (kinesin family member 13B)
- KLF15 (KLF transcription factor 15)
- KLF9 (KLF transcription factor 9)
- LAMB1 (laminin subunit beta 1)
- LIFR (LIF receptor subunit alpha)
- LONRF1 (LON peptidase N-terminal domain and ring finger 1)
- LRRC8A (leucine rich repeat containing 8 VRAC subunit A)
- MATN2 (matrilin 2)
- MT1M (metallothionein 1M)
- MTHFD2 (methylenetetrahydrofolate dehydrogenase (NADP+ dependent) 2, methenyltetrahydrofolate cyclohydrolase)
- MTUS1 (microtubule associated scaffold protein 1)
- N4BP2 (NEDD4 binding protein 2)
- NANOS1 (nanos C2HC-type zinc finger 1)
- OGFRL1 (opioid growth factor receptor like 1)
- PAN3 (poly(A) specific ribonuclease subunit PAN3)
- PDE7A (phosphodiesterase 7A)
- PER1 (period circadian regulator 1)
- PID1 (phosphotyrosine interaction domain containing 1)
- PLSCR4 (phospholipid scramblase 4)
- POT1 (protection of telomeres 1)
- PPARGC1A (PPARG coactivator 1 alpha)
- PRKCH (protein kinase C eta)
- PTPN13 (protein tyrosine phosphatase non-receptor type 13)
- PWWP3B (PWWP domain containing 3B)
- RAPGEFL1 (Rap guanine nucleotide exchange factor like 1)
- RASD1 (ras related dexamethasone induced 1)
- RGCC (regulator of cell cycle)
- RHOBTB3 (Rho related BTB domain containing 3)
- RIPOR2 (RHO family interacting cell polarization regulator 2)
- RP11-352M15.2
- RP11-398G24.2
- RP11-499P20.2
- SETBP1 (SET binding protein 1)
- SETD1B (SET domain containing 1B, histone lysine methyltransferase)
- SLC26A9 (solute carrier family 26 member 9)
- SLC35F1 (solute carrier family 35 member F1)
- SLC9A3-OT1 (SLC9A3 3' UTR overlapping transcript 1)
- SMIM3 (small integral membrane protein 3)
- SNAI2 (snail family transcriptional repressor 2)
- SNHG1 (small nucleolar RNA host gene 1)
- SPRY1 (sprouty RTK signaling antagonist 1)
- SPRY2 (sprouty RTK signaling antagonist 2)
- STARD13 (StAR related lipid transfer domain containing 13)
- SYBU (syntabulin)
- TIMP3 (TIMP metallopeptidase inhibitor 3)
- TIMP4 (TIMP metallopeptidase inhibitor 4)
- TIPARP (TCDD inducible poly(ADP-ribose) polymerase)
- TMT1A (thiol methyltransferase 1A)
- TRIM22 (tripartite motif containing 22)
- TSC22D3 (TSC22 domain family member 3)
- USP53 (ubiquitin specific peptidase 53)
- WRN (WRN RecQ like helicase)
- ZBTB16 (zinc finger and BTB domain containing 16)
- ZFAND5 (zinc finger AN1-type containing 5)
- ZFP36L2 (ZFP36 like 2 zinc finger CCCH-type)
- ZNF189 (zinc finger protein 189)
- ZNF439 (zinc finger protein 439)
- ZNF57 (zinc finger protein 57)
